# CRCGN015_MCF10A_48H:F12

Organism: Homo sapiens
Source: Harmonizome dataset Carcinogenome Chemical Perturbation Carcinogenicity Signatures
Set type: small molecule perturbation
Association: gene-small molecule perturbation associations by differential expression of gene following small molecule perturbation
Measurement: gene expression by L1000 assay

cyclohexylamine.hcl 11.27 um perturbation at 48 h in MCF10A (Carcinogenome)

Increased expression (19):
- ANO10 (anoctamin 10)
- SPAG4 (sperm associated antigen 4)
- ZW10 (zw10 kinetochore protein)
- HLA-DRA (major histocompatibility complex, class II, DR alpha)
- CLPX (caseinolytic mitochondrial matrix peptidase chaperone subunit X)
- ALG9 (ALG9 alpha-1,2-mannosyltransferase)
- UFSP2 (UFM1 specific peptidase 2)
- CHL1 (cell adhesion molecule L1 like)
- NR3C1 (nuclear receptor subfamily 3 group C member 1)
- GTF3C3 (general transcription factor IIIC subunit 3)
- RRS1 (regulator of ribosome synthesis 1)
- NKAPD1 (NKAP domain containing 1)
- NAV3 (neuron navigator 3)
- ERBIN (erbb2 interacting protein)
- DERA (deoxyribose-phosphate aldolase)
- CAPN7 (calpain 7)
- TBCE (tubulin folding cofactor E)
- CMPK1 (cytidine/uridine monophosphate kinase 1)
- SNX19 (sorting nexin 19)

Decreased expression (22):
KRT14, PGAM4, RPA3, RSPH10B2, VIM, CDPF1, SLC25A28, RHOG, ZDHHC4, CD24, FBXO2, HIVEP3, WBP1L, MMP15, HPS6, PMS2, MMS19, ROGDI, RIPOR2, NDUFB8, NAA60, ZMIZ1
